# GSE120612 4 V 2 ETOPOSIDE HUMAN

Organism: Homo sapiens
Source: Enrichr library RummaGEO DrugPerturbations 2025
Set type: genes differentially expressed after treatment with a drug or compound
Resource: https://rummageo.com/

Up-regulated or higher (433):
MCM4, IPCEF1, SDC2, ZFP69, DENND3, SERPINH1, ZMYND19, AGXT, HERC1, PPIE, RPL3, GFI1, MIA3, BSG, PPIA, ARMH1, ARHGEF2, GLYAT, MCEMP1, STING1, RPL10A, SZT2, DOK3, DCXR, UAP1L1,
PRKCD, SEMA4A, ILRUN, TOMM20, TMT1B, LMO2, PTPRJ, SRPRA, OS9, LAMP2, CTSH, PTPN12, IGF2BP2, TIFAB, TALDO1, CHD1L, PRDX5, ELOVL1, ENO1, ERP29, BTK, HGSNAT, SMAP2, SMYD3, NRDC,
BTG2, RPL7A, PLCB2, UBC, ZNF687, ZEB2, DPYD, HNRNPK, PVR, UBE2J1, SLC44A1, MS4A3, PRKDC, NUCB1, HDLBP, CD63, RAB31, NCSTN, CCR2, COPG1, CANX, FBP1, ARPC4-TTLL3, CDC42SE1, GLB1,
SEC24D, CTNNB1, ENG, RSRP1, DEGS1, NLRP3, HCLS1, PIGS, ARHGEF40, HSPA4, SLC66A1, PLOD3, ASAH1, FRY, SLPI, DDOST, HYOU1, RASAL2, CBL, PTDSS1, DUSP3, RUSC1, WDFY2, DDX17, TOP1MT,
NFKBIE, SLC39A7, ARRB1, MCCC2, NECTIN2, NRGN, RPSA, SYNE3, EDF1, S100A4, CCNL2, CPEB2, IL6R, PPCS, RET, BIN2, MACROH2A1, MED8, ZFR, TENT5A, CAPZA1, ATP6V1E1, MRTFA, STOM, TMEM59,
HSD11B1, AP3B1, RPN2, TAF7, COMT, RAB44, CCT3, PHACTR3, MEF2D, SLC2A9, ARPC1B, SRGAP2, PPP1R21, DENND4A, TMED9, TRIM44, IQGAP1, ATP6V1B2, RABL6, TRAP1, KLHL36, TDRD7, SNTB1, XAGE1A, ABCA2,
DOCK8, DTL, MAN2B1, MORC2, RGS19, RCC1L, SLC25A6, CAMK1, CDC42EP3, ARHGEF10L, SCMH1, ECM1, RPS6KA1, RAB32, IGF2R, ACCS, ERMP1, EXO5, CXXC5, DDX3Y, GPX1, GYS1, FOXJ3, MVP, SEC11A,
FBN2, PAPLN, FBXL5, VDAC3, ECHDC2, GOLGA8A, PPP1R26, MNDA, OTULINL, APLP2, CEP170, H3-7, NNT, GATM, RXFP1, SEC14L3, CEACAM6, CLIC1, ZFP36L2, RPS4Y1, CEBPA, MCM3, SNX20, TBC1D1, ANXA2,
CPM, HLA-DRB1, PABPC1, NAGA, RIMS3, COPA, FCGRT, AK2, ANOS1, GUSB, OSBPL1A, ADCY9, RPS10, ATP5PB, BAZ1A, PEA15, CTSB, PDIA6, STT3A, HSPG2, PMPCA, KDM4A, PARP8, AHNAK, RUFY1,
LILRB4, CD4, PTPRF, OAZ1, BRD3, MMP14, RNASET2, TPM3, SMARCA2, SLCO1B1, MFSD2A, GALP, ATP5F1A, SLC17A9, SLC25A37, PECAM1, VDAC1, DCAF12, HSP90AB1, PRDX4, INAVA, BACE1, ANAPC5, APRT, GSDMD,
BHLHE22, UBB, LYST, TAPBP, PIK3AP1, MSH2, HEXB, SEPTIN5, MTREX, SNX2, INPP5D, ST3GAL3, SLC17A5, PPIB, RNPEP, PHLDB1, DOCK2, RAB3GAP2, ADGRE5, BMP8B, PABPC4, SLC7A8, IRF2BP2, PNKD, PARP4,
ERC2, CHKB, ASXL2, RPS8, TLN1, PARP1, WDFY3, SLC25A15, SEC16A, CXCL8, LITAF, NFKB2, ANKRD44, GRN, SQSTM1, COX7A2, POU2F2, SYK, GGA2, CD68, ZNF684, NDUFS2, LRPPRC, MCOLN2, SLC16A3,
CCNE1, MYO1F, ZFP36, NHSL2, CASP8AP2, MGST2, GOLGA8N, RLF, ADGRA2, SWAP70, KIAA0930, CTSC, AFG3L2, TAGLN2, INPPL1, NELFB, NCAPG, CLTCL1, PYGL, CHCHD3, ITGB2, CCPG1, FAR2, BAG1, WDR49,
ACTN1, MDH1, CRELD2, CITED2, NANS, PGM2, SORL1, P3H1, CYP1B1, ESYT2, RXRA, RUSC2, ACO2, WDR91, EIF4H, ANXA5, HERC2, AFF1, CMYA5, SEZ6L2, CTPS1, SLC15A2, ANXA1, VLDLR, PLAC8,
NFKBIA, ECI1, ATG16L2, WDFY4, ZNF274, RPL7, IQGAP3, LGALS9, LAP3, EIF3D, CYTH4, ITGA5, ALAS1, CD93, ACD, SHANK1, LMNA, PDIA3, PLEK, DNAJA4, ITPR1, DDX60L, SH3BP1, MICAL1, RAD54L,
APP, CES1, CTSZ, ADAM15, TXN2, HLA-B, EMILIN2, PDXK, QSOX1, TMED3, PSMB10, ERMAP, S100A9, PTK2B, SLC11A1, HSD17B4, ZBTB7B, RDX, PLD3, CNPY3, OAF, ATP1A4, ALDH1L2, VCL, MYL6,
AGPAT3, ARF1, XBP1, ZNF516, TPM2, METAP1, ANXA4, CD74, PPIH, TRIP10, NFYC, SLBP, TPR, MYO1E, RPN1, FUT4, LAPTM5, KDM3B, CDPF1, MLC1, MRC2, HSPA5, PDLIM7, PLAU, PGAP1,
ADPGK, SHC1, MAFG, RNASEH1, FKBP9, LOC112694756, HMGN3, ILK

Down-regulated or lower (810):
AASS, ABAT, ABCC5, ABI2, ABLIM1, ACACA, ACADSB, ACAP1, ACBD7, ACSS1, ACTG2, ADA, ADAMTS10, ADAMTS17, ADARB1, ADCYAP1, ADD3, ADORA1, AEBP1, AFDN, AGAP4, AGL, AJUBA, AKNA, ALDH18A1,
ALDH1A2, ALDH5A1, ALDOC, ALG9, ALKBH2, ALKBH5, ALS2, AMZ2, ANAPC16, ANKEF1, ANKRD26, ANTXR1, AOC2, AP3B2, AP3M1, APIP, ARHGAP21, ARHGAP5, ARHGAP9, ARHGDIB, ARHGEF12, ARHGEF26, ARHGEF3, ARHGEF7, ARID5B,
ARL4C, ARMC9, ARPP21, ARSG, ASB1, ASIC3, ASNS, ASPM, ATAT1, ATE1, ATF5, ATP2A1, ATP2A3, ATP6V0E2, AURKA, AURKAIP1, AURKB, AUTS2, AVPR2, B3GAT1, B4GALNT3, BACH2, BANF1, BBS9, BCCIP,
BCL11A, BCL11B, BCL2L1, BCL7A, BCL9, BEND4, BEX2, BHLHE23, BICD1, BMERB1, BMP10, BMPR1A, BMS1, BRIP1, BRME1, BSCL2, C12orf57, C12orf75, C17orf75, C1QBP, C1QL1, C20orf204, C9orf78, CABCOCO1, CACHD1,
CACNB3, CAMK1D, CAMK2G, CAMK4, CAPN14, CARHSP1, CARS1, CASK, CASP7, CASP8, CASTOR2, CBX1, CBX2, CBX8, CCDC136, CCDC47, CCDC86, CCDC88A, CCDC88C, CCNB1, CCNF, CCNJL, CCNY, CD1B, CD1D,
CD1E, CD2, CD247, CD248, CD48, CD53, CD59, CD82, CD96, CDC25B, CDC42BPA, CDCA3, CDCA5, CDCA8, CDKN2D, CDS2, CDV3, CELSR3, CENPA, CENPV, CEP55, CEP70, CFAP70, CFB, CGN,
CHI3L2, CHN1, CHRNA9, CHST11, CKAP2L, CLIP3, CLSTN3, COL11A2, COL7A1, COPS3, CRACR2A, CRLF3, CRYBG1, CSRNP2, CTCF, CTNNBL1, CUBN, CUTC, CWF19L1, CXCR4, CXorf49B, CYB5D1, CYB5D2, CYFIP2, CYP26B1,
CYP2R1, CYTH1, DBF4, DBH, DBN1, DCLK3, DCLRE1A, DCUN1D3, DDIT4, DDX56, DENND11, DGKA, DHCR7, DHX16, DHX33, DIAPH1, DIP2B, DMPK, DMWD, DNAH17, DNAJB2, DNMBP, DNTT, DOCK9, DPF3,
DSE, DTNBP1, DUSP22, DYNLL2, DYRK1A, DYRK3, DYRK4, DZIP3, E2F2, EAF1, ECE1, ECI2, EHD3, EIF1, EIF1B, ELMO1, ELOVL4, ELP5, EMC9, EMID1, EML6, ENDOD1, ENO2, ENO3, EPB41L5,
EPC1, EPHA1, EPHA3, EPHB6, EPOP, ERAP2, ERG28, ERGIC1, ESF1, ETS1, ETV5, EVL, FAABTP, FADS2, FAM110C, FAM111A, FAM168A, FAM168B, FAM169A, FAM204A, FAM229B, FAM53B, FAM78B, FBLN2, FBXL15,
FCHSD2, FDFT1, FDPS, FEM1C, FERMT2, FKBP1A, FLNA, FLT1, FNBP1, FOXB1, FOXM1, FOXO3B, FUNDC1, FUZ, FYB1, FYN, GABRB3, GALNT2, GALNT6, GARS1, GAS2L2, GDNF, GFRA1, GIMAP7, GLB1L3,
GLI3, GLRX3, GLTP, GNG2, GNL1, GNPTAB, GOLGA3, GOLT1A, GPAM, GPC2, GPR152, GPS2, GPT2, GRAP2, GRAPL, GREB1, GRK3, GSK3B, GTF3A, GTSE1, GUCY1A1, GVQW3, GXYLT2, GZMA, H2AZ2,
HACD3, HACE1, HDAC4, HDGFL3, HELLS, HEMK1, HENMT1, HERC5, HJURP, HLTF, HMGCR, HMGCS1, HMX3, HNRNPH3, HOOK2, HOXB3, HOXB4, HOXC11, HOXC4, HOXD13, HS6ST1, HUNK, ICAM2, ICAM3, IFI16,
IFT22, IFT56, IGF1R, IGF2BP3, IKZF1, IL2RG, IL32, IL9R, INA, INPP5K, INSIG1, IQGAP2, ITGA1, ITGA6, ITGAE, ITK, ITM2A, ITPR2, ITPR3, ITPRIP, JADE3, JAK3, JAM3, JARID2, JPT1,
KANSL1, KANSL3, KAT6B, KAZALD1, KCNA6, KCND1, KCNK1, KCTD11, KDM5A, KDM6A, KIAA0753, KIF11, KIF14, KIF18A, KIF20A, KIF21B, KIF23, KIF3A, KIF4A, KIF7, KIFBP, KIRREL1, KLF12, KLLN, KPNA2,
KRT1, LAMP3, LAX1, LDLR, LDLRAD4, LEF1, LIMS2, LMBR1, LPXN, LRP6, LRRC23, LRRC61, LZIC, LZTFL1, MACF1, MAGED1, MAGED4, MAGED4B, MAGEL2, MAP2K4, MAP3K10, MAP3K9, MAP4K4, MAPK8, MAPRE1,
MARCHF8, MARCKSL1, MARS1, MAT1A, MAT2A, MCF2L, MCM8, MCUB, MCUR1, MED12L, METAP1, METTL9, MEX3A, MEX3B, MFAP4, MFGE8, MFHAS1, MFSD6, MGAT5, MGME1, MIS12, MKRN3, MLLT11, MLLT6, MOCS2,
MOK, MPP3, MPRIP, MPZL1, MRGPRF, MRPL51, MRPS16, MSI2, MTHFD2, MUSK, MYB, MYCN, MYD88, MYH10, MYO1B, MYO1G, MYO7B, MZB1, NAGK, NAP1L2, NBPF1, NCBP2, NCOA4, NDN, NDRG3,
NDST3, NDUFAB1, NDUFAF5, NECTIN1, NETO2, NFATC3, NHERF1, NKX2-1, NKX3-1, NLE1, NLGN2, NLRC3, NOL7, NOLC1, NPAS2, NRN1, NT5M, NUP153, NXN, OMA1, OR10T2, OSBPL11, OSBPL3, OSBPL6, OXSR1,
PAFAH1B3, PALLD, PAPSS1, PARD3, PARG, PARP16, PAX9, PBRM1, PCF11, PDE6B, PDZD8, PELI2, PFKFB2, PFKFB3, PFN2, PHC1, PHGDH, PHLDB2, PIK3C2B, PIK3R1, PIK3R3, PIP4K2A, PIP5K1A, PITHD1, PITPNA,
PKIA, PKIG, PLCE1, PLCG1, PLCH1, PLEKHA1, PLEKHA5, PLEKHA8, PLEKHG4B, PLEKHO1, PLK1, PLS1, PMEPA1, PNMA2, PODXL, POGLUT1, POGLUT2, POLR1A, POLR1H, POMGNT2, POU3F3, POU4F1, PPM1A, PPM1H, PPM1K,
PPP1R10, PPP1R11, PPP1R16B, PPP1R18, PRDM4, PRKAB1, PRKCA, PRKCH, PRKCQ, PRRT3, PRSS2, PRXL2A, PSAT1, PSMA8, PSMF1, PSPC1, PTK2, PTK7, PTP4A2, PTPRC, PXYLP1, QRICH2, R3HCC1L, RAB11FIP3, RAB15,
RAB37, RAB3IP, RABEP1, RACGAP1, RAD54L2, RAG1, RALGAPA1, RALGPS1, RANBP9, RANGRF, RAP1GAP, RAPGEF5, RASGRP1, RASSF3, RAVER2, RBBP4, RBBP9, RBM12, RBM17, RBMX, RESF1, REXO2, RHOH, RIMBP2, RIMKLB,
RIOX2, RIPK4, RNASEH1, RNF150, RNF168, RNF227, RNF44, RPAIN, RRM2, RRP1B, RTRAF, SACK1D, SAR1A, SASH3, SBF2, SBK1, SCD, SCG2, SCML2, SCN3A, SCN3B, SCN8A, SCO1, SCRN1, SEC14L2,
SEC61A2, SELENOP, SELL, SEMA4D, SENP1, SENP2, SEPHS1, SEPSECS, SEPTIN1, SEPTIN6, SEPTIN9, SERINC5, SERPINE2, SFPQ, SGPL1, SH2D1A, SH3BP5, SH3D19, SH3PXD2A, SH3TC1, SH3YL1, SIPA1L1, SIPA1L2, SIRT1, SIRT5,
SIX6, SKAP1, SLA2, SLC12A7, SLC16A6, SLC18B1, SLC25A38, SLC2A3, SLC37A3, SLC38A1, SLC4A8, SLC60A2, SLC6A19, SLC6A20, SLC7A1, SLC7A5, SLC7A6, SLFN5, SLIT3, SMARCA1, SMARCD1, SMCO4, SMG6, SMIM10L1, SMPD3,
SMURF2, SMYD4, SNAPC1, SNRPB, SNRPB2, SNTG2, SOAT2, SORT1, SPARC, SPINT2, SPNS1, SPON2, SPPL3, SPRY4, SPSB4, SPTBN1, SQLE, SRD5A1, SREBF1, SRFBP1, SSBP2, SSH2, ST8SIA4, STAT5B, STAU2,
STC2, STK24, STMN3, STON2, STOX1, SUPT20H, SUPT4H1, SV2A, SVIL, SYNE2, SYNGAP1, TAB3, TAF3, TAL1, TARP, TASOR2, TBC1D10A, TBC1D10C, TBC1D4, TBC1D7, TCF7, TCP11L1, TECPR2, TENT4A, TENT5C,
TESPA1, TFDP2, THY1, TIAM1, TIMM23, TIRAP, TK2, TLCD5, TM6SF1, TMBIM6, TMC8, TMEM106C, TMEM134, TMEM18, TMEM237, TMEM25, TMEM268, TMEM272, TMEM8B, TMEM97, TMOD2, TMSB15C, TNFRSF4, TNFSF8, TNRC6A,
TNRC6C, TOP2A, TOP3A, TPM4, TPX2, TRAF3IP3, TRAF5, TRARG1, TRAT1, TREML2, TRIB2, TRIM26, TRIM71, TRIM9, TRIO, TRMT6, TRNT1, TSHR, TTC28, TTPAL, TUBA1A, TUBB, TULP3, TWNK, TXNRD1,
TYMS, TYSND1, UBASH3A, UBASH3B, UBE2F, UBE2L6, UBE2S, UBTF, USP11, USP14, USP20, USP22, USP34, USP42, USP49, USP7, VAMP1, VANGL1, VAPB, VARS2, VCF2, VIM, WBP11, WBP1L, WDR17,
WDR82, WNT5A, WRAP53, WRNIP1, WT1, YME1L1, YWHAE, ZBED3, ZBTB1, ZBTB12, ZC3H12B, ZC3H8, ZCCHC8, ZDHHC11, ZEB1, ZFP36L1, ZFP82, ZKSCAN2, ZMYM2, ZNF232, ZNF260, ZNF286A, ZNF287, ZNF331, ZNF37A,
ZNF395, ZNF518B, ZNF594, ZNF664, ZNF714, ZNF831, ZNF862, ZNRF1, ZSCAN18, ZSWIM7

Study: GSE120612
